Organism: Homo sapiens
Source: Enrichr library SysMyo Muscle Gene Sets
Set type: genes differentially expressed in disease samples or models against controls
Resource: http://sys-myo.rhcloud.com/

Up-regulated or higher (293):
ABLIM3, ACO2, ACOT13, ACTC1, ACTN2, ADGRD1, ADPRHL1, ADSS1, AFAP1L1, AIFM1, AK1, AKAP13, AKAP3, ALPK2, ANO5, APOBEC2, ARMH3, ART3, ASAH1, ATP13A3, ATP5F1C, ATP5MC1, ATP5ME, ATP5PB, ATP5PF,
BCO2, BMP10, BZW2, C10orf71, C14orf180, C1orf105, C6, CAND2, CASQ2, CAST, CAVIN2, CCDC9B, CCL2, CD58, CDH19, CDH2, CHCHD10, CHRNE, CHST7, CIB2, CKM, CKMT2, CLIC5, CMYA5, COQ10A,
COX10, COX4I1, COX5B, COX6B1, COX7A1, COX7C, CPNE8, CRIP2, CRMA, CSDC2, CTD-2083E4.7, CUL4A, CYC1, CYCS, CYGB, CYP2J2, DAND5, DAPK2, DCUN1D2, DECR1, DES, DESI1, DGLUCY, DHRS7C, DKK3,
DLAT, DMAC2, DNAJB6, DNAJC19P9, DNASE1L1, DOK7, DPF3, DPY19L2, DYRK2, EGLN3, EIF1B, ENG, ETFDH, EXOC6B, F8, FABP3, FAM78A, FBXO40, FGF12, FHOD3, FITM1, FITM2, FNDC5, FRMD3, FSD2,
GAB3, GADD45G, GALNT16, GATA4, GATA6-AS1, GATB, GFOD1, GHRH, GOT1, GOT2, GPD1L, GYS1, HACD1, HAMP, HAND1, HAS1, HCCS, HEG1, HIPK3, HRC, HSF1, HSPB3, HSPB7, HTRA3, IDI2-AS1,
IGSF10, IGSF5, IL11RA, IMMT, ITGB1BP2, ITPRIP, JMJD6, KCNA5, KCNJ8, LAMA2, LDB3, LINC01128, LMO7, LRRFIP2, LTBP1, MAPKAPK2, MAPKAPK3, MB, MDH1, MEF2A, MEOX1, MFN2, MGAT5, MGP, MIMS1,
MIPEP, MLF1, MLIP, MPC1, MRPL35, MRPL41, MRPS9, MRS2, MSRB2, MTUS2, MYBPC3, MYH7, MYH7B, MYL4, MYL7, MYOM1, MYOM2, MYOM3, NALF2, NDUFA1, NDUFA12, NDUFA6, NDUFA8, NDUFAB1, NDUFAF5,
NDUFB1, NDUFB10, NDUFB3, NDUFB4, NDUFC1, NDUFS1, NEBL, NES, NEXN, NIBAN1, NIPSNAP2, NKX2-5, NNT, NNT-AS1, NPPA, NPPB, NPY6RP, NR4A3, NRP1, NUBP1, NULL11, OTOGL, PALMD, PAM, PCOLCE2,
PDE1C, PDE3A, PDHA1, PDHB, PDLIM1, PDLIM5, PEBP4, PGAM2, PKIG, PLA2G12B, PLA2G5, PLCXD3, PLN, PLPP7, POPDC2, POPDC3, PPARGC1A, PPP1R12B, PPP1R14C, PPP2R3B, PRKAG2, PRUNE1, PTDSS1, PTGFRN, PTP4A3,
RBM24, RBPMS2, RETREG1, RNF115, RNF207, RP11-480A16.1, RP11-557H15.4, RP11-6N17.4, RP11-700N1.1, RPRD1B, RRAD, RYR2, S100A1, SAMD4A, SCN5A, SGCA, SGCD, SHD, SIRT5, SLC16A7, SLC25A11, SLC25A12, SLC25A3, SLC25A4, SLC26A9,
SLC41A1, SLC4A3, SLC5A1, SLN, SMCO1, SMPX, SMYD1, SNTA1, SORBS2, SPAG7, SPHKAP, SRF, SRL, STAT4, SVIL, SYNPO2L, TBX5, TCAP, TENM2, TIMM21, TMEM143, TMEM178B, TMEM38B, TMOD1, TMT1B,
TNNT2, TOGARAM2, TOM1L2, TOMM40L, TRIM54, TSPAN18, UNC5B-AS1, UQCRB, UQCRC1, UQCRC2, USP13, USP28, VLDLR, VLDLR-AS1, VPS13A, VSTM2L, XIRP1, ZNF106

Gene list: MGS551 Human mixed sex heart atrium v many non muscle tissues GSE7307
Study: GSE7307
